Gene set: GSE235066 4 V 2 CISPLATIN HUMAN
Species: Homo sapiens
Database: Enrichr library RummaGEO DrugPerturbations 2025
Study: GSE235066
Set type: genes differentially expressed after treatment with a drug or compound
Resource: https://rummageo.com/

Up-regulated or higher (1574):
AARS2, ABAT, ABCA7, ABCB8, ABCC3, ABCC5, ABCD1, ABCD4, ABCF3, ABCG1, ABCG2, ABHD11, ABHD12, ABHD16A, ABHD17A, ABT1, ACAA1, ACAD10, ACAD9, ACADSB, ACBD4, ACD, ACKR3, ACO2, ACOT11,
ACOT7, ACOT8, ACOX3, ACSF3, ACSL1, ACSL5, ACTN1, ADA, ADAMTSL4, ADCK1, ADCY8, ADD1, ADGRF1, ADISSP, ADORA2B, ADRA2C, ADRM1, AGAP3, AGPAT2, AGPAT3, AGR2, AGRN, AIFM2, AIMP2, AKAP17A,
AKR1A1, AKR1C1, AKR1C2, AKR1C3, AKR1E2, AKR7A2, AKT1, ALDH16A1, ALDH18A1, ALDH1A3, ALDH3B1, ALDH4A1, ALDH5A1, ALDH6A1, ALG1, ALG12, ALG3, ALKBH5, ALKBH6, ALOX5, ALPG, ALS2CL, ALYREF, AMH, AMPD2,
ANAPC11, ANAPC5, ANGEL1, ANGPTL4, ANK3, ANKDD1A, ANKH, ANKMY1, ANKRD35, ANKRD54, ANKRD65, ANKRD9, ANKS1A, ANTKMT, ANXA11, ANXA8L1, ANXA9, AP1B1, AP1G2, AP1M1, AP2A1, AP3D1, AP5S1, AP5Z1, APRT,
ARAF, ARAP1, ARC, ARF1, ARFRP1, ARHGAP23, ARHGAP26, ARHGAP39, ARHGEF1, ARHGEF10L, ARHGEF18, ARMC5, ARPC1B, ARRB1, ARVCF, ASAP3, ASB13, ASCC2, ASCL2, ASPSCR1, ATAD3B, ATF6B, ATG4B, ATG9A, ATP13A1,
ATP13A2, ATP5F1D, ATP5ME, ATP6V0C, ATP6V0E2, ATP9A, ATPAF2, B3GALT6, B4GALT7, B4GAT1, BABAM2, BAD, BAG1, BAG3, BAIAP2, BAIAP3, BAK1, BATF, BBLN, BBS2, BCAR1, BCAS1, BCAT2, BCKDK, BCL6,
BCR, BDH1, BHLHE40, BHLHE41, BICDL2, BLCAP, BLOC1S4, BMP3, BMP7, BORCS6, BPIFB1, BRAT1, BRD1, BRICD5, BSCL2, BSG, BST2, BTBD2, BTG2, C12orf57, C16orf54, C19orf25, C19orf81, C1orf159, C1orf21,
C1orf35, C1QTNF6, C2CD2, C2CD4C, C6orf47, C8orf82, CAB39L, CACFD1, CALML5, CAMK1D, CAPN10, CAPN13, CAPN15, CAPN5, CARD10, CARD19, CARHSP1, CARS2, CASKIN1, CASP14, CASTOR2, CASZ1, CBFA2T2, CBR1, CC2D1A,
CCDC102A, CCDC61, CCDC85B, CCDC85C, CCHCR1, CCM2, CCND3, CCNDBP1, CCNF, CCNI, CCS, CD82, CDAN1, CDC42EP4, CDCA3, CDIPT, CDK10, CDKN2C, CDPF1, CDT1, CEACAM1, CEACAM5, CEACAM6, CEACAM7, CELSR2,
CENPM, CENPT, CENPX, CEP131, CERS3, CES2, CFAP298, CFAP410, CGB5, CGB8, CHAF1A, CHCHD6, CHERP, CHFR, CHID1, CHLSN, CHMP1A, CHMP6, CHPF, CHPF2, CHST12, CHTF18, CIAO1, CIAO2B, CIB1,
CIC, CIMAP1B, CKB, CLCA4, CLCN2, CLCN7, CLDN3, CLDN4, CLDN7, CLDN8, CLDN9, CLEC11A, CLIC3, CLMB, CLMN, CLN3, CLN8, CLPB, CLPP, CLPTM1L, CNNM1, CNNM3, CNPPD1, COASY, COG4,
COG7, COG8, COL18A1, COL4A5, COL6A1, COLGALT1, COMMD5, COMMD7, COMT, COMTD1, COPG1, COPS7A, COQ4, COQ8A, COQ8B, COQ9, CORO1B, CORO7-PAM16, COTL1, COX14, COX5B, CPAMD8, CPSF1, CPTP, CRAT,
CRELD2, CRLF1, CROCC, CRYL1, CSK, CSNK1G2, CST3, CSTPP1, CTBP1, CTSH, CTU2, CUL7, CUL9, CUTA, CXCL17, CXXC1, CXXC5, CYB561, CYB561A3, CYB5R1, CYBA, CYBC1, CYFIP1, CYP2B6, CYP2J2,
CYP3A5, CYP4F12, CYP4F22, CYSRT1, CYSTM1, D2HGDH, DACH2, DAG1, DALRD3, DAPK1, DBNL, DDIT4, DDX49, DEF6, DEF8, DEFB1, DEGS2, DEXI, DGAT1, DGAT2, DGCR2, DGCR6L, DHCR24, DHFR, DHODH,
DHRS11, DHRS13, DHRS2, DHRS7B, DHRS9, DHRSX, DHTKD1, DHX30, DIDO1, DIP2A, DIP2C, DIS3L, DIS3L2, DISP2, DMAC2, DNAAF5, DNAJA3, DNAJB1, DNAJB12, DNASE1L1, DNPEP, DNPH1, DOCK6, DOCK8, DOHH,
DOK4, DOK7, DOP1B, DPEP3, DPH2, DPM3, DPP7, DPP9, DPYSL4, DRC4, DRG2, DSCAML1, DSG1, DTD1, DTX2, DTX4, DTYMK, DUOX1, DUOXA1, DUS1L, DUSP9, DVL1, DVL3, E2F4, E4F1,
ECH1, ECHDC2, ECHS1, ECI1, EDARADD, EEF1A2, EEF1D, EEIG1, EEIG2, EFCAB14, EFHD2, EFNB1, EGFL7, EHD1, EHD2, EHMT1, EHMT2, EIPR1, ELAC2, ELF3, ELL, EMC10, EMC6, EMC8, EML2,
EN2, ENDOV, ENGASE, ENTPD3, EPAS1, EPB41L1, EPB41L4A, EPDR1, EPHA1, EPHB6, EPN2, EPN3, EPPK1, EPS8L1, EPS8L2, ERBB2, ERCC1, ERMARD, ERMP1, ESPN, ESRP2, ESRRA, ETFB, ETV5, EVA1B,
EVPL, EXOC3L1, EXOC4, EXOSC5, F12, FA2H, FAAP100, FAAP20, FABP6, FAM110A, FAM114A1, FAM120B, FAM13A, FAM234A, FAM3A, FAM53B, FANCA, FARS2, FASN, FASTK, FASTKD4, FBH1, FBLN1, FBXO31, FBXO6,
FBXW5, FCHSD1, FCRLB, FDXR, FEM1C, FGD3, FGFBP1, FGFR3, FGFR4, FHIP2B, FITM2, FKBP4, FKBP8, FLII, FLYWCH1, FLYWCH2, FNDC10, FOS, FOXD2, FOXRED1, FRAT2, FRMD8, FSCN1, FSTL4, FTO,
FURIN, FUT3, FXYD3, FZR1, GAA, GAK, GALNT11, GALNT12, GALNT2, GALR2, GALT, GAS6, GATA2, GATA3, GATA5, GATAD2A, GATD3, GCDH, GCN1, GDF15, GDPD5, GET4, GFER, GFOD1, GFOD2,
GGN, GID4, GID8, GIPC1, GJB6, GLTP, GMDS, GMEB2, GMFG, GNA12, GNPTG, GOLGA3, GPAA1, GPC1, GPD1L, GPN2, GPR157, GPR27, GPR78, GPRC5C, GPS1, GPX1, GPX2, GPX3, GRAMD2A,
GRAMD4, GRHL1, GRIN2D, GRIN3B, GRK2, GRK6, GRN, GRTP1, GSN, GSTT1, GTPBP3, GYG2, H1-0, H1-3, H1-4, H1-5, H2AC12, H2AC14, H2AC19, H2AC7, H2AJ, H3C7, H4C15, H6PD, HACL2,
HAGH, HAGHL, HAUS5, HCAR2, HCFC1, HCLS1, HDAC4, HDAC6, HDHD5, HEMK1, HEXD, HEY1, HIGD2A, HIP1R, HLA-E, HLCS, HMG20B, HMGCL, HMX1, HMX2, HNRNPF, HOOK2, HOXC10, HPGD, HPS1,
HPS6, HS1BP3, HS3ST1, HS6ST1, HS6ST2, HSD11B2, HSD17B4, HSF1, HSPA1B, HYAL2, HYAL3, ICOSLG, ID1, ID3, IDH1, IER2, IFRD2, IFT122, IFT140, IGFBP3, IGFL1, IGSF9, IKBKG, IL10RB, IL20RA,
IMP4, IMPA2, ING5, INKA1, INO80C, INPP5A, INPP5D, INSR, INTS1, INTS11, IRAK1, IRF5, IRX3, IRX4, ISCU, ISOC2, ISYNA1, ITFG1, ITGB4, ITGB5, ITGBL1, ITM2C, ITPK1, IVL, JAG2,
JAK3, JDP2, JMJD7, JOSD2, JTB, JUN, KANK2, KANK3, KAT14, KCNG1, KCNJ12, KCNK5, KCNN4, KCNS3, KCNT1, KCTD5, KDF1, KDM4B, KEAP1, KIAA0513, KIAA0930, KIAA2013, KIF16B, KIF18B, KIF22,
KIFC3, KLHL17, KLHL26, KLHL29, KLHL36, KLK8, KMT5C, KPTN, KREMEN1, KREMEN2, KRT16, KRT33A, LAD1, LAGE3, LAMA5, LAMB3, LAMTOR2, LAMTOR4, LAP3, LARP4B, LDOC1, LEMD2, LETM1, LGALS3BP, LGALS9C,
LGMN, LHPP, LIMCH1, LITAF, LLGL2, LMAN2, LMF1, LMNA, LMNB2, LMNTD2, LOC102724428, LOC102724560, LONP1, LONP2, LOXL1, LPCAT3, LPIN3, LRATD1, LRFN2, LRIG1, LRP10, LRP11, LRP3, LRP5, LRP8,
LRPAP1, LRRC26, LRRC3, LRRC41, LRRC47, LRRC56, LRRC8A, LSR, LTBP3, LTBP4, LTBR, LUZP2, LYPLA2, LYSMD4, LZTR1, LZTS2, MACROH2A2, MAEA, MAF1, MAGEA1, MAGEF1, MALL, MAN2A2, MAN2B2, MANBAL,
MANEAL, MAOA, MAP2K3, MAP4K2, MAPK13, MAPK7, MAPK8IP3, MAPRE3, MATN2, MAU2, MAVS, MAZ, MB, MBTPS1, MCAT, MCCC1, MCM3AP, MCM4, MCM5, MCRIP1, MCRIP2, MDFI, MDH2, MEAK7, MECR,
MED15, MED16, MED9, MEGF6, MEST, METRN, METRNL, METTL25B, MFAP4, MFN2, MGMT, MGRN1, MIB2, MICALL2, MIEF2, MIF4GD, MIGA2, MIPEP, MISP, MKNK1, MKNK2, MLF2, MLPH, MLST8, MMAB,
MMEL1, MMP28, MMRN2, MNX1, MOCS1, MOGAT1, MOGS, MON1B, MPG, MPP7, MPPE1, MPRIP, MPST, MPZ, MRGBP, MRI1, MROH1, MRPL34, MRPL38, MRPL43, MRPS11, MRPS26, MRPS34, MSRB1, MSX1,
MTFR1L, MTG1, MTG2, MUC15, MUC20, MVB12B, MVD, MVK, MVP, MXD3, MXD4, MYC, MYCL, MYEOV, MYH14, MYH9, MYO1E, MYO3B, MYOM2, MYORG, MZT2A, MZT2B, NAA38, NAA60, NADK,
NADSYN1, NAGA, NAGLU, NAGPA, NBEAL2, NCBP2AS2, NCLN, NCOA1, NCOR2, NDOR1, NDRG1, NDRG2, NDST2, NDUFAF8, NDUFS6, NDUFS7, NDUFS8, NDUFV1, NECAB3, NECTIN4, NEIL1, NEK11, NELFA, NF2, NFASC,
NFATC1, NFATC2IP, NFS1, NFYC, NHERF1, NHP2, NICOL1, NINJ1, NIPAL3, NIPAL4, NKD2, NKX6-2, NLRP1, NLRP2, NLRP4, NOC2L, NOC4L, NOL3, NOMO1, NOTCH1, NOTCH3, NOXA1, NPAS2, NPDC1, NPEPL1,
NPHP4, NPLOC4, NPRL3, NR1H2, NR2F6, NRBP2, NRG2, NRTN, NSD2, NSMCE1, NSUN5, NTHL1, NUBP2, NUDT1, NUDT14, NUDT16L1, NUDT22, NUDT8, OAS1, OAZ1, OBSL1, OCEL1, OGFOD2, OGFOD3, OGFR,
ONECUT3, OPLAH, ORAI1, ORAI2, OSBP2, OSBPL2, OSGIN1, OSR2, OTOGL, OVOL1, OXLD1, P2RY2, P4HTM, PACSIN3, PADI1, PALM, PALMD, PAM16, PANK4, PANX2, PARN, PBXIP1, PCBD1, PCCB, PCED1A,
PCED1B, PCIF1, PCSK1N, PCSK4, PCSK6, PCSK7, PCSK9, PDE3B, PDIA4, PDLIM7, PDSS2, PDXDC1, PDXK, PDZD2, PDZK1, PEDS1, PEDS1-UBE2V1, PEPD, PER3, PERM1, PEX6, PFAS, PFKFB3, PFKL, PFKP,
PGAP3, PGF, PGLYRP4, PGP, PHAF1, PHKB, PHKG2, PHPT1, PHYKPL, PIAS3, PIDD1, PIEZO1, PIGG, PIGL, PIGQ, PIK3R2, PIM3, PIP5K1C, PIR, PITPNM1, PITX1, PIWIL1, PKD1L2, PKP3, PLA2G15,
PLA2G2A, PLA2G2F, PLCD3, PLCE1, PLCH2, PLD3, PLEKHA7, PLEKHF1, PLEKHG1, PLEKHH3, PLEKHM1, PLIN3, PLIN4, PLK1, PLPP1, PLPP2, PLPPR2, PLPPR3, PLXNA1, PLXNB2, PLXNB3, PLXND1, PMPCA, PMVK, PNPLA4,
POLD1, POLD4, POLGARF, POLH, POLR2E, POLR2I, POLR2L, POLR3E, POLR3H, POMGNT2, POTEF, POU2AF2, PPAN-P2RY11, PPARA, PPARD, PPIL2, PPL, PPOX, PPP1R16A, PPP1R26, PPP2R2C, PPP2R3B, PPP4C, PPP6R2, PRDX2,
PRICKLE4, PRMT2, PRMT7, PROC, PROM2, PRPF6, PRR15, PRR22, PRR7, PRRX2, PRXL2A, PRXL2B, PSCA, PSMB10, PSMF1, PTBP1, PTGER4, PTGES, PTK2, PTK6, PTK7, PTOV1, PTPRF, PTPRM, PTPRQ,
PTPRS, PTPRU, PUSL1, PWP2, PWWP2B, PWWP3A, PXDC1, PXMP2, PXMP4, PXYLP1, PYCR1, PYCR2, PYGB, PYM1, QPRT, QTRT1, R3HDM4, RAB11FIP3, RAB11FIP5, RAB25, RAB26, RAB40B, RAB40C, RAB43, RAB4B,
RABAC1, RAD23A, RALGDS, RALY, RAPGEF3, RAPGEFL1, RARG, RASA4, RAVER1, RB1, RBBP8NL, RBCK1, RBM14-RBM4, RBM38, RBM42, RBM47, RDH13, RECQL4, REEP4, RELT, REPIN1, REX1BD, RFTN1, RFX2, RGS12,
RGS16, RGS19, RHBDD2, RHBDD3, RHBDF1, RHBDL2, RHOBTB2, RHOD, RHOT2, RHOV, RILPL1, RIPK4, RMI2, RNASE1, RNASE12, RNASEH1, RNASEH2A, RNASEH2C, RNASET2, RNF126, RNF166, RNF187, RNF39, RNF4, RNF5,
RNPEP, RNPEPL1, RNPS1, ROMO1, RPLP1, RPP21, RPS10-NUDT3, RPS19BP1, RPS28, RPTOR, RPUSD2, RRAD, RRAS, RTL10, RUSC1, RXRA, S100A14, SAC3D1, SACK1A, SACK1D, SACK1G, SAMD11, SAPCD2, SART1, SAXO4,
SAYSD1, SCAMP3, SCAND1, SCD, SCFD2, SCGB1D1, SCO2, SCRIB, SCRN2, SDC1, SDCBP2, SDF2L1, SEC61A1, SELENOP, SEMA3E, SEMA4A, SEMA4B, SEMA6A, SEPTIN9, SERF2, SERPINE1, SFI1, SFTPA2, SFXN2, SFXN5,
SGSM3, SGTA, SH2D3A, SH3GLB2, SH3PXD2A, SH3TC1, SHC1, SHFL, SHISA5, SHKBP1, SHMT1, SHROOM1, SHROOM2, SIAE, SIGMAR1, SIL1, SIM2, SIRPA, SIRT7, SIVA1, SLA2, SLC10A3, SLC12A9, SLC16A5, SLC19A1,
SLC1A1, SLC1A5, SLC1A7, SLC22A23, SLC25A39, SLC25A6, SLC27A1, SLC27A5, SLC29A1, SLC29A3, SLC2A1, SLC2A4RG, SLC2A8, SLC2A9, SLC35A2, SLC35B2, SLC35C1, SLC35H1, SLC37A1, SLC38A10, SLC39A11, SLC39A13, SLC39A3, SLC39A4, SLC44A3,
SLC45A4, SLC48A1, SLC49A3, SLC52A3, SLC61A1, SLC66A2, SLC66A3, SLC68A1, SLC75A1, SLC7A5, SLC8A2, SLC9A5, SLCO3A1, SLCO4A1, SLX1A, SMAD6, SMARCA2, SMARCA4, SMDT1, SMOX, SMUG1, SNAP47, SNAPC2, SNTA1, SOX18,
SOX21, SP6, SPACA9, SPATA2, SPATA20, SPATA2L, SPATA33, SPATC1L, SPG7, SPIDR, SPINK4, SPNS1, SPNS2, SPOCD1, SPPL2B, SPRR3, SPSB1, SPSB2, SPSB3, SPTSSB, SQSTM1, SRC, SREBF1, SRSF5, SRXN1,
SSBP4, SSTR5, SSU72, ST14, ST3GAL2, ST3GAL4, ST3GAL5, ST6GALNAC1, ST6GALNAC6, STEAP3, STK11, STK25, STK32C, STK40, STOML1, STRN4, STXBP2, SULT4A1, SUMF1, SUN1, SUN2, SURF4, SURF6, SUV39H1, SYNGR2,
SYT3, SYT8, SYTL1, SYTL2, SYTL5, TAC4, TACC2, TACC3, TACR1, TADA2B, TAF1C, TAF6L, TAFAZZIN, TAPBP, TAPBPL, TARBP2, TASP1, TAX1BP3, TBC1D10A, TBC1D14, TBC1D2, TBC1D22A, TBC1D8, TBC1D9B, TBCB,
TBCC, TBCD, TBL3, TBX1, TBX2, TCAF2, TCEA2, TCF15, TECPR1, TEDC1, TEDC2, TEKT5, TELO2, TEN1, TFEB, TFF1, TGFBR2, TGFBR3, TGM5, THADA, THAP11, THAP4, THAP7, THOC6, TIAM1,
TIMM13, TIMM29, TIMP1, TIMP3, TINCR, TJP3, TK1, TKFC, TLE2, TLE3, TLE6, TM7SF2, TM9SF4, TMC4, TMC6, TMC7, TMCO6, TMED1, TMEM109, TMEM11, TMEM121, TMEM127, TMEM129, TMEM134, TMEM143,
TMEM161A, TMEM175, TMEM177, TMEM184B, TMEM191B, TMEM201, TMEM203, TMEM205, TMEM208, TMEM238, TMEM238L, TMEM250, TMEM259, TMEM44, TMEM52, TMPRSS13, TMPRSS4, TMT1A, TMUB1, TMUB2, TNFAIP2, TNFRSF1A, TNFRSF21, TNIP2, TNNI3,
TOLLIP, TOM1L2, TOMM40, TONSL, TOR4A, TP53I11, TP53I13, TPD52L2, TPGS1, TPPP, TRABD, TRAF7, TRAK1, TRAPPC12, TRAPPC5, TRAPPC6A, TRIM11, TRIM27, TRIM29, TRIM7, TRIM8, TRIOBP, TRMT44, TRMT61A, TRPC4AP,
TRPM2, TRPM4, TRPV2, TRPV6, TSC2, TSEN34, TSEN54, TSHZ3, TSKU, TSLIG3C, TSPAN1, TSPAN14, TSPAN31, TSPO, TSPYL5, TSR3, TSTD1, TTC19, TTC22, TTC7B, TTLL12, TUBB2A, TUBG2, TUBGCP2, TWF2,
TXN2, TXNRD2, TXNRD3, TYK2, TYSND1, UBE2J2, UBL4A, UBOX5, UBXN11, UCKL1, UGT1A6, ULK2, UNC5B, UNC93B1, UPF1, UPK1A, UPK1B, UPK3BL1, UPK3BL2, UQCC2, UQCC3, UQCC4, UQCR10, USP20, USP22,
USP25, VAC14, VAV3, VCL, VDAC2, VEGFA, VPS35L, VPS36, VPS4A, VSIG2, VSIR, VWA1, VWA7, WDR1, WDR4, WDR55, WDR83, WDR90, WFS1, WNK2, WNT10A, WNT11, WNT3A, WRAP73, WRNIP1,
WSCD2, WWP2, XAB2, XYLT2, YIF1B, YIPF2, YTHDF1, ZBED1, ZBTB46, ZBTB48, ZC3H3, ZDHHC12, ZDHHC24, ZDHHC3, ZDHHC7, ZER1, ZFP36, ZFP41, ZFPL1, ZFPM1, ZFTRAF1, ZFYVE19, ZMIZ1, ZMYND11, ZMYND19,
ZMYND8, ZNF287, ZNF319, ZNF335, ZNF362, ZNF446, ZNF467, ZNF488, ZNF512B, ZNF668, ZNF692, ZNF696, ZNF710, ZNF74, ZNF747, ZNF750, ZNF75A, ZNF76, ZNF837, ZNHIT1, ZNHIT2, ZNRD2, ZNRF1, ZXDC

Down-regulated or lower (1279):
OGT, HNRNPR, MEX3C, ASAH2B, CSRP2, RASSF3, CYB5D1, MND1, TIAL1, IGFBPL1, SFXN1, ALS2, AKAP9, OSBPL11, CALD1, HSPA4L, SP3, B4GALT1, COL8A1, ZNF462, ANTXR2, E2F3, NEDD4, ALCAM, HNRNPH3,
CD109, ETV3, BCLAF1, SLC35B4, ZNF217, PTPN2, NUP155, DYNC2H1, CD274, SPRR2A, RAVER2, DCP1A, BARX2, DENND4A, UBTD2, KIF1B, ZNF326, DYNC1I2, AADAT, PPP2CB, DDX52, PCF11, CCNK, GSDME, STK38L,
ARHGAP29, DOCK10, MAP4K4, UPF2, UBE2H, TMEM121B, CDC42EP3, STEAP1, LAMB1, PMPCB, EPC2, EDN1, WTAP, ABCB7, CCNT1, GTF2F2, PRDM2, SLC23A1, HSPD1, ZBTB39, SYNGAP1, PLEKHG4B, VPS50, SMIM43, YWHAG,
SLC25A30, FRMD6, STX3, HERC5, RSBN1L, EPB41L2, NETO1, NUP43, DSG3, PEG10, TRIM37, NSA2, MTF2, FKBP14, MPHOSPH10, TPP2, CSNK1G1, S100PBP, DSC3, GJA1, DAPP1, C9orf72, CBX1, LARP1B, FUT8,
TYW3, SEC63, ZNF367, NCBP1, TTC39C, SUSD3, SERPINB8, TNFSF15, BIRC2, PDCD1LG2, MYO1B, GDA, ASNS, WRN, MUC13, KRT34, ETF1, ZSCAN29, ASDURF, HOXB9, SLC19A1, ZFTA, IL1R1, MAP4K5, BCL11B,
ZNF268, IGFBP7, DCBLD2, IL7R, C3orf52, ADGRG6, INA, ANKRD50, ALKBH8, ZNF512, ESM1, GTF2H1, MTREX, SEMA3A, DAND5, TRIM4, KIF3A, TMEM97, RAB3GAP1, SKI, FANCD2, NUP54, DDHD2, ZBTB35, GLRB,
TMEM200A, THUMPD3, AKIRIN1, DYRK3, KIDINS220, ICE1, LPAR1, PIK3CG, SP4, LPXN, SNIP1, EPC1, IFI16, ZDBF2, VEZT, RFX5, MYB, NFE2L3, FNBP4, TNRC6A, R3HDM1, DYRK1A, FAM111A, PTPN13, MN1,
TRIM6-TRIM34, YBX1, RNF144A, ZCCHC8, F2RL1, TSLIG3B, USP48, KAT6A, ADNP2, KIF2A, WDCP, ZC4H2, MNS1, TMEM245, DDIAS, KIF14, GRB10, DRC11, ADIPOR2, LSM1, RAI14, TUG1, ZFYVE9, SALL2, CLCN3,
CDV3, RAB3B, ZNF827, RBM12, FST, CDKAL1, NUAK1, SPARC, BRD7, PTPRK, RGS9BP, GLMN, TASOR, WT1, ZNF227, IPO5, PPIL4, MYCBP2, RBMX, ATF3, BAZ2B, SLC25A21, DOCK11, RSRC2, MIB1,
DNAJC10, PCM1, CCNB1IP1, TAB3, GNG11, OTUD7B, KDELR2, POLD3, HMGCR, MEGF9, SELENOI, STRN, UACA, KLF11, TPM1, CBL, CTR9, ZNF347, RSF1, RC3H2, WDR43, CCL13, RNF182, ZNF146, SERPINB7,
HDX, HMGCS1, IFI44L, CCDC14, RRAGC, PTX3, PKP4, PICALM, EIF5, BAZ1A, MTARC1, ANKHD1, SANBR, BBS7, CYP2U1, PALM2AKAP2, BUB1B, CENPE, ELL2, TAF15, RIMKLB, HOXA10, PLK2, GALC, ZNF850,
HMGA2, CDC16, TACC1, ATP2A2, PTPN12, ZNF736, HAUS6, SLMAP, MCOLN3, BRIP1, CAPRIN1, GUCY1B1, NUP153, ANXA3, GALNT15, CCAR1, AXL, ATL3, CDC25A, NSD3, KIF27, ARMCX1, HYLS1, ZNF561, TTC21B,
ZNF33B, PAPPA2, WAC, SMARCA5, TRIM22, CCDC112, POPDC1, GNB4, MED17, TAF4, POLG2, USP34, FBXO32, TCP11L1, PPP3CA, HIPK1, IL36R, BCAT1, MC4R, AVL9, SLTM, AREG, KDM7A, CTTNBP2NL, KCTD9,
PRRC2C, WWP1, PCBP2, GTF3C4, IKZF3, DHX34, AIDA, AKAP12, TXLNG, CPSF2, YAP1, TRIP12, ANLN, PKN1, RCOR1, TPM4, ATAD2, BRD10, TCF12, PYGO1, HBEGF, BOD1, TMEM98, MMP12, QSER1,
MAPK6, ZNF140, KITLG, SYNCRIP, RBFOX2, ABCA1, NKX6-1, PANX1, RIGI, NECTIN3, CDC14A, PALLD, DPYSL3, SLC4A7, WDFY3, ZKSCAN7, RNF175, CEP95, DDI2, CCDC150, SET, TPT1, SEMA3C, MARCHF6, SPAG9,
RAPH1, AFF4, DNAJA1, MTHFD2, RELCH, CHML, F2R, TRIB1, PCDH18, PNPT1, PLAA, ARPIN-AP3S2, BLTP1, CEP295, ZNF214, TRABD2A, SBDS, MTMR2, ABI2, MPZ, TSPAN13, SP8, CFH, KLF7, VEZF1,
SNX12, RBM25, CYYR1, PLEKHA5, PPFIA1, NIPBL, CKAP2L, STRN3, HOXA9, MYO5C, HAS2, HOXD13, ACAA2, MAML2, BPTF, SH2B3, PUS3, LRP6, ZNF280D, AP3M2, SEC24B, NOX4, SERPINB2, SUV39H2, TMEM237,
INTU, KMT2E, EIF3A, MFHAS1, TTL, GPATCH8, BCL2A1, FIGNL1, ANKRD17, CYBRD1, CLSPN, VSIG2, NCOA7, RBM26, EFEMP1, SLFN5, KIAA1549L, TUBB6, BLOC1S6, NXPH2, IL23A, RLF, SDAD1, PTPN11, CABYR,
TOPBP1, PRTFDC1, MSL1, BMP2K, WIPF1, NEURL1B, PLBD1, WIPF3, TMED8, TIMP2, MATR3, SDR42E1, UTP3, SCN8A, PPTC7, GDPD1, ZNF93, ANTXR1, LUZP1, GATAD2B, TAOK1, SLC6A15, CELF1, ZBTB24, TRIM44,
SMG7, TUT7, ZNF587, UTP15, ZBTB44, OGA, RMP64, HDAC2, MTX3, ZNF562, NUP98, GGNBP2, NKAPD1, NKRF, RPS24, DDX18, PPP6C, DNAJC24, SGK1, GSK3B, TIMM10B, NIBAN1, GINS4, ZNF195, PIGU,
OSBPL6, SAV1, NETO2, THEM4, KBTBD2, DHX36, FIGN, CCDC93, ITGA1, ERLIN2, THBS1, ABL2, MLLT11, ZNF841, GLRX, ADH5, MAMDC2, ZBED2, MAK16, KLHL20, USP32, TOPORS, SLC39A14, U2SURP, PUM2,
XPO4, GADD45A, NSRP1, IL11, COCH, DUSP12, WNK3, NUP160, MXRA7, RNF169, THSD7B, TNFAIP3, PGAP4, ENAH, ADGRL2, TFDP2, PAPSS2, STK33, CENPI, SYNRG, VIM, RABGGTB, PDE5A, NMNAT2, SCG2,
UHRF2, CXCL3, MAP7D3, GSTCD, TLK2, FILIP1L, ZNF189, CNRIP1, SMURF2, ZNF260, DSEL, COL12A1, CEMIP2, RASAL2, LRRC8C, SENP5, SETX, GDF11, ZFP91, SERPINB1, MCFD2, RPL21, ANKRD28, DZIP1, ETS1,
BAG2, TMSB15C, TUBE1, BRIX1, RGMB, CCDC88A, PROSER1, ATF7, RBBP8, DNAJC2, CEP135, STRIP2, NFIB, CSRNP2, PLA2G7, SMC1B, FAM171B, ZMYM2, PRIM1, CTSS, ZNF662, PKN2, NEDD4L, ARIH1, CDK12,
TRIM5, ERAP1, QSOX2, CWF19L2, BAZ1B, MBTD1, TEX10, PUM3, TET2, CCDC43, WDR12, PPM1D, ITGA6, LRP12, CTSC, OCRL, SLFN11, RAPGEF2, ZBTB26, PLS3, WNT3, DOCK7, TMEM131L, SETD5, ADAM9,
MED14, TRAF6, PUS7, ZNF277, RYR2, DLX1, NIN, PARP11, PFKFB2, NT5E, MMP1, TOR1AIP2, MXRA5, AHCTF1, CASP2, RLIM, BDP1, TXNRD1, RAPGEF5, DIXDC1, GAPVD1, ZNF718, PPP6R3, SLC30A4, TET3,
ATP1B1, GNL3, FERMT2, SPART, B4GALT5, RANBP9, STAG2, GOLIM4, MECP2, WASF1, MTRF1L, RAB11FIP1, UTY, SCRN1, ZKSCAN8, MTNAP1, RAP2A, SECISBP2L, UBE2R2, VHL, PARP8, EIF2S2, PATL1, TUT4, CMBL,
PRKAB2, SLC9A7, RAB33B, PGM2L1, GPAM, KDM6A, PALS1, CEBPZ, DMTF1, ERCC6L, HIPK2, SNRK, ANKRD40, SRPK2, C1orf74, JADE3, ARHGAP21, FBXW2, SH3GL2, TCF7, OXCT1, PROC, CRYBG1, NPM1, NTNG2,
CEP78, FUCA2, ZSWIM6, MUSK, AKAP11, PPIG, PPFIBP1, CDC42SE1, IFI44, UBA2, SPATS2, ARHGAP18, COLEC11, USF3, ZNF440, CPLANE1, TIPARP, NEU3, GFPT1, NRG1, RAP1GDS1, PNN, LY75-CD302, PSTPIP2, NEMP1,
CTHRC1, UNC119B, MPHOSPH8, RAP2C, MSN, DMRTA1, ISL1, ZNF22, NBPF8, DDX6, CENPF, PTPN14, ZNF184, ADNP, RABEP1, ANKIB1, HNRNPA3, KLHDC10, TIFA, KPNB1, SLC38A1, EHF, STK4, RBMS2, MLLT10,
ELP2, EVA1A, ZMYM4, STX2, RARB, CSNK2A2, TRA2A, EZH2, ZNF608, ZCCHC2, KCTD14, PPP1R3C, UTP20, TP53INP2, TMSB15B, MEX3A, KLHL5, IARS1, GSPT2, RPL5, MSANTD4, EVC2, MORC4, KIF23, ZNF8,
EPRS1, ATP6V1D, CDCA7L, FANCI, WDHD1, CNOT6, RTTN, ACSL4, MACF1, NFIL3, CEP192, CEP76, ZNF627, BMAL2, HNRNPUL2, RANBP6, KRTAP2-3, ITGAV, VIRMA, RBMX2, IPO8, GLIPR2, ADAMTS1, USP9Y, TOP1,
CSTF3, ZNF532, DDX46, KDM5D, OTUD4, CUL3, ZNF700, MAN1A2, PHF3, PLIN2, HSP90AA1, PPP1R15B, SLC26A2, EIF4EBP2, CNOT6L, RASSF9, ZNF266, NRDC, JCAD, NKX3-1, STEAP4, VEGFC, ATP11C, IFNE, LARS1,
RECK, PTGR1, RNF145, LIG4, COL5A2, LRPPRC, RAB12, PHF14, ZBTB38, NAB1, SIK2, FBXO11, WDR44, PRR11, ERRFI1, ADAMTS3, ZBED3, GPATCH2, IFRD1, CHST11, FNBP1L, ALX1, TAF1D, LAMA4, RANBP2,
TMC5, PRDM1, PRKD3, FGD6, FMNL2, RPS3A, LRRN1, SHPRH, ZNF83, CDC42BPA, NUCKS1, C12orf75, UBASH3B, HMSD, ZFP30, UBXN2B, BORA, ONECUT2, SMIM13, RNF111, NRP1, AQR, MTAP, HIVEP2, IPCEF1,
EIF5B, ALMS1, CCDC59, TPR, MAP3K20, MED23, SAA2-SAA4, DHX9, DMRTA2, ELOVL4, SLC25A37, COPG2, LUC7L3, DNAJC7, TRPC1, FUBP1, PABPC4, TWIST1, ZNF530, PEAK1, PALS2, GPATCH11, THOC1, NAP1L1, JMJD1C,
WDR26, MCM8, PPP2R2A, METAP2, CALU, CDK19, CD55, ASXL2, ZNF106, GLCE, TGFB2, THAP12, RALGAPA1, TLK1, NEK4, ARHGEF28, NLK, PAN3, UAP1, G0S2, AKT3, DHX40, DENND6A, FSTL1, KLHL9,
CBX5, GPBP1, RRM2, KIF21A, NF1, KLHL23, ANO1, AFTPH, SLITRK5, AHR, CLNS1A, UBQLN1, SERPINE2, PPID, OXSR1, RNMT, ANKRD1, PBDC1, VKORC1L1, CIBAR1, SCAF8, PCNX4, SERTAD2, TRAPPC11, FAM13B,
DHX33, PDGFC, TNKS, CWC27, TEAD1, IVNS1ABP, SEPTIN11, SMC6, E2F7, EHBP1, TMEM156, CDH2, SMC3, ZNF175, LRRC4, STC2, ADAMTS5, MTURN, AASS, CHAMP1, ZNF281, HSPH1, STON2, KATNAL1, ZC3H8,
EFNB2, IL36G, DUSP4, IFTAP, GPR161, NES, ZNF510, RIC1, SBNO1, FGD4, THOC2, GREM1, PARVA, KTN1, ZNF570, EIF4B, DLX2, DPEP2, RAB31, DAB2, CDC40, CD200, SAMHD1, STEAP2, PLA2R1,
VCAN, RNF115, SAAL1, POGZ, LMAN1, PRR5L, CHD1, BRK1, RTL8B, ALDH7A1, SIX4, HYCC1, PLEKHA2, TLE4, WDR17, CHD7, ARHGEF12, GPR75-ASB3, CCDC68, GCNT2, BACE1, HPS5, NOL8, FXR1, TMCC3,
FMN1, TASOR2, MBD4, BRAF, CAPRIN2, ZNG1E, SOD2, AFDN, PLEKHA8, MAP1B, RAB2B, ZNF664, HNMT, CTNNAL1, ROCK2, BLM, HSPA4, ZNF697, QNG1, UPF3B, SETD7, CNTLN, ELOVL5, RBM27, AHI1,
KRT6A, BRWD3, GPX8, SLC16A9, GJD3, ELAVL2, BOD1L1, AJUBA, ZNF107, UBN2, HECTD1, WWC2, RFX7, LPAR3, TMTC2, RAB3GAP2, GDAP1, DDX56, HELQ, TAB2, CCDC82, RALA, TOX4, ZZZ3, LTV1,
KIAA1671, PAICS, PDZD2, HNRNPA1, PRKAR2A, ARMCX2, ARHGAP42, CEP57, RBM28, POGLUT3, DNAJC13, MMGT1, NAV3, RND3, PLEKHH2, ZNF776, SPRR2D, SLC22A15, AKAP5, SLFN12, CCDC71L, TTC17, MCL1, F3, GPC4,
ARSJ, CDC27, MAN2A1, MAP10, ANKRD33B, DLG1, MED13, SUCO, HAUS1, ADAMTS12, KIRREL1, PDE7A, PBRM1, JAG1, ADAM22, RFLNB, RRP15, NUP107, ZNF845, AGO1, GPR107, PIK3R3, ZNF699, SEMG1, PAFAH1B1,
INTS6L, UTP25, NUS1, CD59, CEP15, PITX2, AMOTL1, DDAH1, CCDC80, SLC9B2, NUP205, GPRC5B, IL18R1, ZBTB8A, TAF13, MKRN2, DYNLL2, PCDHB11, BRCA1, IKZF4, SPRED1, REV3L, NFYA, CNTRL, ZNF426,
VGLL2, ANP32B, EOGT, GABARAPL1, KRR1, IL33R, RGS4, EXOSC9, TFCP2, UBE2E1, PLRG1, ELOVL6, FLII, EMSY, ZNF572, CERT1, NCBP3, TGFA, ATXN7, TRPA1, WLS, SSH2, FHDC1, PAIP1, SPIRE1,
CEP170, PSAT1, HNRNPH1, BDH2, NRIP3, ZNF551, TFRC, ZNF197, JRKL, TM2D2, ANKRD18B, CNN3, INSYN2B, RYBP, KDM1B, CXCL2, LARP7, WNT5A, NFKBIZ, IGFBP1, ANXA5, STIL, RNF38, MGAT5, B3GALNT2,
TTF1, FRK, NOL11, NID1, ADRB2, ENC1, PABIR2, NUP50, EIF4G2, SENP1, FEZ2, EPGN, HPSE, SLFN13, SPOPL, ZFP62, SLC16A1, TARS1, SPDL1, ZNF641, PSME4, CAMSAP2, VEPH1, HMGXB4, AOX1,
CCDC77, ARMCX5, USP13, PLAGL1, TJP1, IL1A, PCNX1, PDE4DIP, FNTA, KYNU, ZNF623, CFLAR, HTATSF1, TCP1, DENND11, PCDHB16, ATF7IP, PABPC4L, DDX17, GOPC, OSMR, WDR82, LYPD6, SOAT1, YTHDC1,
DSE, FBXO4, ELOVL2, PIP5K1A, EYA3, SMAD2, B3GALNT1, IL31RA, CGAS, MRPL1, MALT1, REL, MKLN1, CD44, RRM1, WNK1, L3MBTL3, PAX6, POLR1B, SLC25A2, ZNF638, IL13RA1, CSDE1, SGCB, EGFR,
LAMP3, PHACTR3, PLCXD2, ITGA2
